# CRCGN012_HEPG2_24H:B10

Organism: Homo sapiens
Source: Harmonizome dataset Carcinogenome Chemical Perturbation Carcinogenicity Signatures
Set type: small molecule perturbation
Association: gene-small molecule perturbation associations by differential expression of gene following small molecule perturbation
Measurement: gene expression by L1000 assay

coumarin 5.07 um perturbation at 24 h in HEPG2 (Carcinogenome)

Increased expression (15):
E2F2 IKBKE HERC6 CARMIL1 MLLT11 INPP4B SLC37A4 GPER1 MAP7 GNAI1 PAF1 KIF14 IFIT1 DIPK1A GPATCH8

Decreased expression (10):
- LDHD (lactate dehydrogenase D)
- DHRS7 (dehydrogenase/reductase 7)
- ST6GALNAC2 (ST6 N-acetylgalactosaminide alpha-2,6-sialyltransferase 2)
- BPHL (biphenyl hydrolase like)
- SCAND1 (SCAN domain containing 1)
- MAPK13 (mitogen-activated protein kinase 13)
- RAI14 (retinoic acid induced 14)
- EIF5 (eukaryotic translation initiation factor 5)
- PTPRK (protein tyrosine phosphatase receptor type K)
- ZNF646 (zinc finger protein 646)
